Screen: Growth inhibition of tumor cells in CT26
Species: Mus musculus
Database: BioGRID ORCS
Description: Hit genes are significantly enriched upon KO in a tumor sample grown in immunocompetent wildtype mice
Cells: CT26 (Colonic Cancer Cell Line)
Setup: Implantation to Mouse Model
Phenotype: tumorigenicity
Library: Mouse druggable genome (Elledge, 2021) (CRISPRn, knockout, Cas9)
Format: in vivo, positive selection
Genes scored: 7253
Analysis: MaGeCK
Hit criterion: Score.4 (FDR) < 0.1
Study: Martin TD (2021), PMID 34529489

Hits (30):
- Kdm6a (lysine (K)-specific demethylase 6A): Rank 1
- Trip12 (thyroid hormone receptor interactor 12): Rank 2
- Ambra1 (autophagy/beclin 1 regulator 1): Rank 3
- Asxl1 (ASXL transcriptional regulator 1): Rank 4
- Keap1 (kelch-like ECH-associated protein 1): Rank 5
- Gna13 (guanine nucleotide binding protein, alpha 13): Rank 6
- Mbd6 (methyl-CpG binding domain protein 6): Rank 7
- Phf6 (PHD finger protein 6): Rank 8
- Kdm5c (lysine demethylase 5C): Rank 9
- Col11a1 (collagen, type XI, alpha 1): Rank 10
- Ep300 (E1A binding protein p300): Rank 11
- Kcng2 (potassium voltage-gated channel, subfamily G, member 2): Rank 12
- Afdn (afadin, adherens junction formation factor): Rank 13
- Pawr (pro-apoptotic WT1 regulator): Rank 14
- Xk (X-linked Kx blood group antigen, Kell and VPS13A binding protein): Rank 15
- Edem1 (ER degradation enhancer, mannosidase alpha-like 1): Rank 16
- Ptch1 (patched 1): Rank 17
- Map2k4 (mitogen-activated protein kinase kinase 4): Rank 18
- Pafah1b2 (platelet-activating factor acetylhydrolase, isoform 1b, subunit 2): Rank 19
- Cdkn1a (cyclin dependent kinase inhibitor 1A): Rank 20
- Kdm3b (KDM3B lysine (K)-specific demethylase 3B): Rank 21
- Nsd1 (nuclear receptor-binding SET-domain protein 1): Rank 22
- Smurf2 (SMAD specific E3 ubiquitin protein ligase 2): Rank 23
- Arsk (arylsulfatase K): Rank 24
- Arid1a (AT-rich interaction domain 1A): Rank 25
- Pgm2l1 (phosphoglucomutase 2-like 1): Rank 26
- Igfbp3 (insulin-like growth factor binding protein 3): Rank 27
- Arl4c (ADP-ribosylation factor-like 4C): Rank 28
- Angptl3 (angiopoietin-like 3): Rank 29
- Bcor (BCL6 interacting corepressor): Rank 30
